Organism: Homo sapiens
Source: Harmonizome dataset NIBR DRUG-seq U2OS MoA Box Gene Expression Profiles
Set type: drug perturbation
Association: gene-drug perturbation associations by differential expression of gene following drug perturbation
Measurement: gene expression by RNA-seq

Increased expression (12):
RPS16, NT5DC2, PPDPF, RPL32, MYL12B, IFI27L2, RNF181, ACRV1, RPS11, PSMB7, MYL2, NDUFS8

Decreased expression (1):
- PIGQ (phosphatidylinositol glycan anchor biosynthesis class Q)

Gene set: BD-81-FB30_0.01uM
Dose=0.01uM (Novartis)
